Genes Down-Regulated In CAG Length-Dependent Genes In 2 Mon Mouse Striatum PMID26900923
Homo sapiens, Enrichr library HDSigDB Human 2021

Study: PMID:26900923
Set type: gene signatures collected for Huntington's disease research
Resource: https://www.hdinhd.org/

Genes (96):
- ABI3BP (ABI family member 3 binding protein)
- ACVR1C (activin A receptor type 1C)
- ADORA2A (adenosine A2a receptor)
- ANKRD35 (ankyrin repeat domain 35)
- ANKRD63 (ankyrin repeat domain 63)
- ARHGEF39 (Rho guanine nucleotide exchange factor 39)
- ARPP19 (cAMP regulated phosphoprotein 19)
- ARPP21 (cAMP regulated phosphoprotein 21)
- ARR3 (arrestin 3)
- ATP6V1C2 (ATPase H+ transporting V1 subunit C2)
- CACNB3 (calcium voltage-gated channel auxiliary subunit beta 3)
- CACNG1 (calcium voltage-gated channel auxiliary subunit gamma 1)
- CD4 (CD4 molecule)
- CFAP92 (cilia and flagella associated protein 92 (putative))
- CGA (glycoprotein hormones, alpha polypeptide)
- CHN1 (chimerin 1)
- CHRM4 (cholinergic receptor muscarinic 4)
- CIART (circadian associated repressor of transcription)
- CLSPN (claspin)
- CMC2 (C-X9-C motif containing 2)
- CNR1 (cannabinoid receptor 1)
- CYP2A13 (cytochrome P450 family 2 subfamily A member 13)
- CYP2A6 (cytochrome P450 family 2 subfamily A member 6)
- CYP2A7 (cytochrome P450 family 2 subfamily A member 7)
- DBP (D-box binding PAR bZIP transcription factor)
- DDIT4L (DNA damage inducible transcript 4 like)
- DGAT2L6 (diacylglycerol O-acyltransferase 2 like 6)
- DMKN (dermokine)
- ENPP5 (ectonucleotide pyrophosphatase/phosphodiesterase family member 5)
- FGF3 (fibroblast growth factor 3)
- GIPC2 (GIPC PDZ domain containing family member 2)
- GPD1 (glycerol-3-phosphate dehydrogenase 1)
- GPM6B (glycoprotein M6B)
- GPX6 (glutathione peroxidase 6)
- GRIK2 (glutamate ionotropic receptor kainate type subunit 2)
- ID4 (inhibitor of DNA binding 4)
- IFI27 (interferon alpha inducible protein 27)
- IFI27L1 (interferon alpha inducible protein 27 like 1)
- IFI27L2 (interferon alpha inducible protein 27 like 2)
- IL17RC (interleukin 17 receptor C)
- ITPKA (inositol-trisphosphate 3-kinase A)
- KCNAB1 (potassium voltage-gated channel subfamily A regulatory beta subunit 1)
- KCNH4 (potassium voltage-gated channel subfamily H member 4)
- KCNJ4 (potassium inwardly rectifying channel subfamily J member 4)
- KRT9 (keratin 9)
- LRRC10B (leucine rich repeat containing 10B)
- MAN1C1 (mannosidase alpha class 1C member 1)
- MAS1 (MAS1 proto-oncogene, G protein-coupled receptor)
- MDK (midkine)
- MYO7B (myosin VIIB)
- NETO2 (neuropilin and tolloid like 2)
- NPL (N-acetylneuraminate pyruvate lyase)
- NRN1L (neuritin 1 like)
- ODF4 (outer dense fiber of sperm tails 4)
- PCSK9 (proprotein convertase subtilisin/kexin type 9)
- PDE1B (phosphodiesterase 1B)
- PENK (proenkephalin)
- PHEX (phosphate regulating endopeptidase X-linked)
- PIPOX (pipecolic acid and sarcosine oxidase)
- PLCXD1 (phosphatidylinositol specific phospholipase C X domain containing 1)
- PLK5 (polo like kinase 5 (inactive))
- PMEPA1 (prostate transmembrane protein, androgen induced 1)
- POMC (proopiomelanocortin)
- PPP1R1A (protein phosphatase 1 regulatory inhibitor subunit 1A)
- PPP1R1B (protein phosphatase 1 regulatory inhibitor subunit 1B)
- PPP4R4 (protein phosphatase 4 regulatory subunit 4)
- PRL (prolactin)
- PWWP2B (PWWP domain containing 2B)
- RASL10A (RAS like family 10 member A)
- RBM34 (RNA binding motif protein 34)
- RBP4 (retinol binding protein 4)
- RFC5 (replication factor C subunit 5)
- RFX2 (regulatory factor X2)
- RGS14 (regulator of G protein signaling 14)
- RGS4 (regulator of G protein signaling 4)
- RPS6KA4 (ribosomal protein S6 kinase A4)
- RSPO1 (R-spondin 1)
- SBSN (suprabasin)
- SCN4B (sodium voltage-gated channel beta subunit 4)
- SEC14L3 (SEC14 like lipid binding 3)
- SLC4A11 (solute carrier family 4 member 11)
- SLN (sarcolipin)
- SOHLH1 (spermatogenesis and oogenesis specific basic helix-loop-helix 1)
- SPATA21 (spermatogenesis associated 21)
- SPMAP2 (sperm microtubule associated protein 2)
- ST8SIA3 (ST8 alpha-N-acetyl-neuraminide alpha-2,8-sialyltransferase 3)
- TBL1XR1 (TBL1X/Y related 1)
- TCF7 (transcription factor 7)
- TMEM114 (transmembrane protein 114)
- TMPRSS6 (transmembrane serine protease 6)
- TOMM70 (translocase of outer mitochondrial membrane 70)
- TRAIP (TRAF interacting protein)
- UPB1 (beta-ureidopropionase 1)
- VRK1 (VRK serine/threonine kinase 1)
- WNT4 (Wnt family member 4)
- ZP1 (zona pellucida glycoprotein 1)
